Organism: Homo sapiens
Source: Enrichr library LINCS L1000 Chem Pert
Set type: genes differentially expressed after treatment with a drug or compound
Resource: https://clue.io/

Up-regulated or higher (138):
AASS, ABCC5, ABCF2, ACLY, ACSBG1, AGL, AK2, AKIRIN2-AS1, AKR1A1, ALG12, AMACR, ANKRA2, ANXA11, AQP7, ARF4, ARF6, ARIH1, ASIC2, ASMTL, ATP2B1, ATXN10, BAHCC1, BAIAP2, BBIP1, BCLAF1,
BEGAIN, BHLHE40, BMP10, C1orf35, CCL17, CCL18, CD44, CDC40, CDC42EP4, CDHR1, CDKN2D, CENPS, CEP104, CEP76, CFLAR, CHMP1B, CHN2, CHP2, CHRNA4, CHRNG, CLDN15, CLDN7, CLN5, CNPY2, COL4A3,
COMMD8, CPN2, CREBL2, CTBS, CTNNAL1, CUL9, CYLD, CYP3A43, DAPK1, DBH, DDIT4, DNMT1, DTL, ECPAS, EDNRA, EFCAB11, EIF2B3, EIF5B, ELF5, EPAS1, EPHA3, ERLIN1, EVL, FAM149B1, FAM153A,
FDFT1, G3BP1, GAPDH, GMPPA, GPR153, GPRASP3, GRN, HFE, HNRNPH2, HOMER2, HROB, ID4, IFT81, INTS9, ITGB2, JPT2, KAT7, KAZALD1, KAZN, KHDRBS3, KIAA0319L, KLHL21, LAMP2, LMO4, LOX,
LRP3, MICALL1, NCR1, NRG1, OGFOD1, OSGIN1, OTOF, PIGB, PIGF, PPWD1, PROM1, PRPF18, PRY, RABGAP1L, SFRP1, SH3BP5, SNHG32, SPATA6, SPDL1, STAT1, SYNGR3, TBC1D1, TIPARP, ZNF148, ZNF407,
ZNF783, ZNF79, ZNF821, ZNF93, ZNHIT1, ZNHIT2, ZNHIT3, ZNHIT6, ZPBP, ZRSR2, ZSCAN12, ZYX, ZZEF1

Down-regulated or lower (85):
- CD4 (CD4 molecule)
- CCDC25 (coiled-coil domain containing 25)
- IGHM (immunoglobulin heavy constant mu)
- ANK1 (ankyrin 1)
- NALF2 (NALCN channel auxiliary factor 2)
- ALDOC (aldolase, fructose-bisphosphate C)
- ARRB2 (arrestin beta 2)
- BABAM2 (BRISC and BRCA1 A complex member 2)
- CGA (glycoprotein hormones, alpha polypeptide)
- DUSP3 (dual specificity phosphatase 3)
- LITAF (lipopolysaccharide induced TNF factor)
- ACTN2 (actinin alpha 2)
- EPHB2 (EPH receptor B2)
- PMS2P3 (PMS1 homolog 2, mismatch repair system component pseudogene 3)
- CUL5 (cullin 5)
- FAM120A (family with sequence similarity 120 member A)
- RPS6 (ribosomal protein S6)
- ALDH18A1 (aldehyde dehydrogenase 18 family member A1)
- CRISP3 (cysteine rich secretory protein 3)
- COPB2 (coat protein complex I subunit beta 2)
- TOPBP1 (DNA topoisomerase II binding protein 1)
- FLJ42627 (uncharacterized LOC645644)
- AKAP13 (A-kinase anchoring protein 13)
- ATF4 (activating transcription factor 4)
- DPT (dermatopontin)
- KIF14 (kinesin family member 14)
- MYL9 (myosin light chain 9)
- FLT1 (fms related receptor tyrosine kinase 1)
- WNT7A (Wnt family member 7A)
- CIB2 (calcium and integrin binding family member 2)
- CASKIN2 (CASK interacting protein 2)
- GAP43 (growth associated protein 43)
- DGCR6L (DiGeorge syndrome critical region gene 6 like)
- RETREG2 (reticulophagy regulator family member 2)
- WSB2 (WD repeat and SOCS box containing 2)
- RPL39L (ribosomal protein L39 like)
- TP53BP1 (tumor protein p53 binding protein 1)
- ATP2A3 (ATPase sarcoplasmic/endoplasmic reticulum Ca2+ transporting 3)
- DHX9 (DExH-box helicase 9)
- TAOK2 (TAO kinase 2)
- PIN1 (peptidylprolyl cis/trans isomerase, NIMA-interacting 1)
- AP3B1 (adaptor related protein complex 3 subunit beta 1)
- H1-10 (H1.10 linker histone)
- CD7 (CD7 molecule)
- GAR1 (GAR1 ribonucleoprotein)
- PGGHG (protein-glucosylgalactosylhydroxylysine glucosidase)
- DYNLL1 (dynein light chain LC8-type 1)
- CD3G (CD3 gamma subunit of T-cell receptor complex)
- CALM1 (calmodulin 1)
- PMS2P1 (PMS1 homolog 2, mismatch repair system component pseudogene 1)
- CENPN (centromere protein N)
- KIAA0894
- IGFBP1 (insulin like growth factor binding protein 1)
- COCH (cochlin)
- FN1 (fibronectin 1)
- ACTB (actin beta)
- CDK4 (cyclin dependent kinase 4)
- DNAH17 (dynein axonemal heavy chain 17)
- APOE (apolipoprotein E)
- IL1A (interleukin 1 alpha)
- MNAT1 (MNAT1 component of CDK activating kinase)
- DNAJA2 (DnaJ heat shock protein family (Hsp40) member A2)
- LRRC41 (leucine rich repeat containing 41)
- FOLH1 (folate hydrolase 1)
- WIPI1 (WD repeat domain, phosphoinositide interacting 1)
- ARL4C (ARF like GTPase 4C)
- ATP6V0E1 (ATPase H+ transporting V0 subunit e1)
- LBR (lamin B receptor)
- LSR (lipolysis stimulated lipoprotein receptor)
- PPIA (peptidylprolyl isomerase A)
- ALOX5AP (arachidonate 5-lipoxygenase activating protein)
- WIPF2 (WAS/WASL interacting protein family member 2)
- ERBB2 (erb-b2 receptor tyrosine kinase 2)
- WASF3 (WASP family member 3)
- PKLR (pyruvate kinase L/R)
- ST3GAL5 (ST3 beta-galactoside alpha-2,3-sialyltransferase 5)
- ITPK1 (inositol-tetrakisphosphate 1-kinase)
- P4HA2 (prolyl 4-hydroxylase subunit alpha 2)
- CES3 (carboxylesterase 3)
- CADM4 (cell adhesion molecule 4)
- ANKRD2 (ankyrin repeat domain 2)
- PREPL (prolyl endopeptidase like)
- MATCAP2 (microtubule associated tyrosine carboxypeptidase 2)
- CLEC5A (C-type lectin domain containing 5A)
- C11orf71 (chromosome 11 open reading frame 71)

Set: CPD002 MCF7 24H-podophyllotoxin-10.0
